Organism: Homo sapiens
Source: Enrichr library LINCS L1000 Chem Pert
Set type: genes differentially expressed after treatment with a drug or compound
Resource: https://clue.io/

Up-regulated or higher (33):
ACSF2 ADH5 ANAPC5 APOE ARHGAP12 ARHGAP28 ASRGL1 ATP6V0E1 BAZ2A C5 CCDC144A CCL25 CDHR1 CEBPD CHRDL1 CYP2W1 EDA EDEM3 ERLIN1 GAPDH GLO1 HCCS ITGBL1 MAP2K2 MEIS3P1
MTMR7 NBR1 NCR3 PCLAF PKP3 PTK2B SMC1A SNCA

Down-regulated or lower (57):
ACTB, ACTR5, ADAM3A, ADAM5, ADM, ANKRD36BP2, ANXA2, ARL1, ASGR2, ATP8B4, BCAT1, BCL2L1, BTBD3, C8A, CALR, CCDC81, CD47, CENPA, CES3, CHRNA6, CLSTN1, CNOT4, COA1, COASY, COL5A1,
CTNND1, DAXX, DBN1, DDX5, DEGS1, DUSP3, EED, EGFL6, FAM13A, FEV, FGFR2, GGCX, GUCA2B, GUCY1A2, H2AC6, HCG4, HSPG2, IFT81, JMJD6, KIFBP, LAGE3, NPEPL1, PRR15L, PSME2, REEP4,
SRC, STAT5B, TERF2IP, TIMM17B, TP53BP2, TSPAN4, ZMYM2

Set: CPC019 PC3 24H-BRD-K23582869-10.0
